CPC004 PC3 6H-BRD-K87343924 (wortmannin)-10.0
Homo sapiens, Enrichr library LINCS L1000 Chem Pert

Set type: genes differentially expressed after treatment with a drug or compound
Resource: https://clue.io/

Up-regulated or higher (84):
- ACAN (aggrecan)
- ACAP1 (ArfGAP with coiled-coil, ankyrin repeat and PH domains 1)
- ADRA1A (adrenoceptor alpha 1A)
- ADSL (adenylosuccinate lyase)
- AGL (amylo-alpha-1,6-glucosidase and 4-alpha-glucanotransferase)
- AKR1C2 (aldo-keto reductase family 1 member C2)
- AMDHD2 (amidohydrolase domain containing 2)
- AP2S1 (adaptor related protein complex 2 subunit sigma 1)
- APMAP (adipocyte plasma membrane associated protein)
- ARFGEF1 (ARF guanine nucleotide exchange factor 1)
- ARHGAP12 (Rho GTPase activating protein 12)
- ARHGEF15 (Rho guanine nucleotide exchange factor 15)
- ARID1A (AT-rich interaction domain 1A)
- ATF1 (activating transcription factor 1)
- ATP5F1D (ATP synthase F1 subunit delta)
- BAHCC1 (BAH domain and coiled-coil containing 1)
- BAZ2A (bromodomain adjacent to zinc finger domain 2A)
- BCR (BCR activator of RhoGEF and GTPase)
- BLVRB (biliverdin reductase B)
- CA14 (carbonic anhydrase 14)
- CACNG5 (calcium voltage-gated channel auxiliary subunit gamma 5)
- CAPN10 (calpain 10)
- CARMIL1 (capping protein regulator and myosin 1 linker 1)
- CCND1 (cyclin D1)
- CCR3 (C-C motif chemokine receptor 3)
- CCR6 (C-C motif chemokine receptor 6)
- CD47 (CD47 molecule)
- CDC14B (cell division cycle 14B)
- CEBPD (CCAAT enhancer binding protein delta)
- CEP97 (centrosomal protein 97)
- CFH (complement factor H)
- CHRNA9 (cholinergic receptor nicotinic alpha 9 subunit)
- CHRNG (cholinergic receptor nicotinic gamma subunit)
- COL10A1 (collagen type X alpha 1 chain)
- COL16A1 (collagen type XVI alpha 1 chain)
- COL1A1 (collagen type I alpha 1 chain)
- CRTC3 (CREB regulated transcription coactivator 3)
- CRY2 (cryptochrome circadian regulator 2)
- CTRB2 (chymotrypsinogen B2)
- DKK3 (dickkopf Wnt signaling pathway inhibitor 3)
- DLEC1 (DLEC1 cilia and flagella associated protein)
- DNMT3L (DNA methyltransferase 3 like)
- DRD1 (dopamine receptor D1)
- EIF1AX (eukaryotic translation initiation factor 1A X-linked)
- EMC7 (ER membrane protein complex subunit 7)
- EPHA3 (EPH receptor A3)
- EPS8 (EGFR pathway substrate 8, signaling adaptor)
- ESR1 (estrogen receptor 1)
- ETV2 (ETS variant transcription factor 2)
- FUBP1 (far upstream element binding protein 1)
- GAPDH (glyceraldehyde-3-phosphate dehydrogenase)
- HLA-DRA (major histocompatibility complex, class II, DR alpha)
- HNRNPH3 (heterogeneous nuclear ribonucleoprotein H3)
- HSD17B11 (hydroxysteroid 17-beta dehydrogenase 11)
- IFNGR1 (interferon gamma receptor 1)
- IGSF9B (immunoglobulin superfamily member 9B)
- IL17RC (interleukin 17 receptor C)
- IRS4 (insulin receptor substrate 4)
- ITGB3 (integrin subunit beta 3)
- LINC00472 (long independently transcribed non-coding RNA 472)
- MAP2K5 (mitogen-activated protein kinase kinase 5)
- MCM3 (minichromosome maintenance complex component 3)
- MPIG6B (megakaryocyte and platelet inhibitory receptor G6b)
- NFATC3 (nuclear factor of activated T cells 3)
- NNT (nicotinamide nucleotide transhydrogenase)
- NOS3 (nitric oxide synthase 3)
- NPBWR2 (neuropeptides B and W receptor 2)
- NPHP4 (nephrocystin 4)
- NR2F6 (nuclear receptor subfamily 2 group F member 6)
- PHKB (phosphorylase kinase regulatory subunit beta)
- PKP3 (plakophilin 3)
- PMP22 (peripheral myelin protein 22)
- PMPCA (peptidase, mitochondrial processing subunit alpha)
- PNLIPRP2 (pancreatic lipase related protein 2 (gene/pseudogene))
- PPARG (peroxisome proliferator activated receptor gamma)
- PTK2B (protein tyrosine kinase 2 beta)
- PUF60 (poly(U) binding splicing factor 60)
- RAB11A (RAB11A, member RAS oncogene family)
- RFNG (RFNG O-fucosylpeptide 3-beta-N-acetylglucosaminyltransferase)
- SMC1A (structural maintenance of chromosomes 1A)
- ST3GAL6 (ST3 beta-galactoside alpha-2,3-sialyltransferase 6)
- SUB1 (SUB1 regulator of transcription)
- VAV3 (vav guanine nucleotide exchange factor 3)
- VWA7 (von Willebrand factor A domain containing 7)

Down-regulated or lower (56):
- BAD (BCL2 associated agonist of cell death)
- ASS1 (argininosuccinate synthase 1)
- GABRE (gamma-aminobutyric acid type A receptor subunit epsilon)
- EMP1 (epithelial membrane protein 1)
- GRID2 (glutamate ionotropic receptor delta type subunit 2)
- P4HA2 (prolyl 4-hydroxylase subunit alpha 2)
- ARL1 (ARF like GTPase 1)
- DAXX (death domain associated protein)
- ACOT7 (acyl-CoA thioesterase 7)
- IFT81 (intraflagellar transport 81)
- CYLC1 (cylicin 1)
- BMP1 (bone morphogenetic protein 1)
- DFFB (DNA fragmentation factor subunit beta)
- GFPT1 (glutamine--fructose-6-phosphate transaminase 1)
- OXCT1 (3-oxoacid CoA-transferase 1)
- BBIP1 (BBSome interacting protein 1)
- PAFAH1B3 (platelet activating factor acetylhydrolase 1b catalytic subunit 3)
- HROB (homologous recombination factor with OB-fold)
- CD86 (CD86 molecule)
- COL11A1 (collagen type XI alpha 1 chain)
- HOXD3 (homeobox D3)
- CDC16 (cell division cycle 16)
- COBLL1 (cordon-bleu WH2 repeat protein like 1)
- KLF9 (KLF transcription factor 9)
- CRK (CRK proto-oncogene, adaptor protein)
- PSME2 (proteasome activator subunit 2)
- RPN1 (ribophorin I)
- BATF (basic leucine zipper ATF-like transcription factor)
- SH3BP5 (SH3 domain binding protein 5)
- TMEM242 (transmembrane protein 242)
- C19orf53 (chromosome 19 open reading frame 53)
- CCPG1 (cell cycle progression 1)
- DSG2 (desmoglein 2)
- JMJD7 (jumonji domain containing 7)
- GRIA4 (glutamate ionotropic receptor AMPA type subunit 4)
- P2RY13 (purinergic receptor P2Y13)
- DPP6 (dipeptidyl peptidase like 6)
- RPL39L (ribosomal protein L39 like)
- ARF1 (ARF GTPase 1)
- ODR4 (odr-4 GPCR localization factor homolog)
- FLNB (filamin B)
- TRMT5 (tRNA methyltransferase 5)
- CBR3 (carbonyl reductase 3)
- HAUS7 (HAUS augmin like complex subunit 7)
- FIRRM (FIGNL1 interacting regulator of recombination and mitosis)
- EP300 (EP300 lysine acetyltransferase)
- E2F3 (E2F transcription factor 3)
- EIF2B1 (eukaryotic translation initiation factor 2B subunit alpha)
- C2CD2 (C2 calcium dependent domain containing 2)
- BZW1 (basic leucine zipper and W2 domains 1)
- BTBD7 (BTB domain containing 7)
- ABHD2 (abhydrolase domain containing 2, acylglycerol lipase)
- MOG (myelin oligodendrocyte glycoprotein)
- LINC01565 (long independently transcribed non-coding RNA 1565)
- ADCY1 (adenylate cyclase 1)
- RXYLT1 (ribitol xylosyltransferase 1)
